# Genes Down-Regulated In Mural Cells Of R6/2 Vs WT PMID32681824

Organism: Homo sapiens
Source: Enrichr library HDSigDB Human 2021
Set type: gene signatures collected for Huntington's disease research
Resource: https://www.hdinhd.org/

Genes (119):
ABLIM1 ABR ADAP2 ADCY5 ANO4 APBB2 ARHGAP10 ARHGAP42 ARHGEF17 ARPP19 ARPP21 ATP13A5 ATP1A2 ATP2B1 ATRX BCL11B BRINP1 CACNA1C CACNB2 CALD1 CALM1 CHD2 CKB CMSS1 COBLL1
CRIM1 CRTC3 CSNK1A1 CSPG4 CST3 CTDSPL CTHRC1 DAAM2 DENND2A DGKB DLC1 DMD DOCK6 DPYSL2 DST EBF1 EPAS1 EPB41L2 ERC2 FARP1 FRY GPM6B GRM3 GRM5 GRM7
GUCY1A2 GUCY1B1 IGF2R IGFBP7 IGSF8 INPP4B KCTD1 KIAA1958 LAMC1 LAPTM4A LIMS1 LRIG1 MAST4 MLLT10 MPRIP MT-ATP6 MT-CO2 MT-CO3 MT-CYB MT-ND2 MT-ND4 MTCL1 MYH9 NOTCH3 NRG1
P2RY14 PARD3B PCP4 PDE10A PDE3A PDE4D PDE8A PDE8B PDGFRB PDZD2 PENK PHACTR1 PID1 PIP5K1B PITPNC1 PITPNM2 PLCL1 PLEKHG3 PLXDC2 PPP3CA PTEN PTN PTPRK RAPGEF5 RGS6
RNF169 SDC2 SESN3 SGIP1 SIK1 SLC12A2 SLCO3A1 SOX5 SPARC SPOCK3 TBC1D1 TNS1 TPM1 TRPC3 TTC28 UTRN WLS ZEB2 ZMYND8

Study: PMID:32681824
